# SLC15A1

Organism: Homo sapiens
Source: CM4AI KOLF21J CRISPRi Gene Perturbation Atlas, Harmonizome

Up-regulated genes (218):
MIOX, PKP2, ADHFE1, GSTT2B, PTP4A1, EVPLL, CFAP107, GALNT15, UROC1, TAS2R13, DEFB134, NTSR1, CIBAR2, WWP2, GHRH, KCNJ1, PRDM12, ISL1, R3HDML, GABRE, NYAP2, KCNJ9, TSGA13, ATP2B3, ETFBKMT,
FBXO47, ZNF853, ENTPD8, LGI1, ODF1, TMEM176A, RASAL3, CIMAP1B, CARD18, TUBB8, UCK1, PRB4, PPP3R1, EMP3, PRR35, CUX2, KRTAP8-1, VSX1, PMM1, CLIP4, FNDC8, WFDC6, ZCCHC12, RTP4, CLEC20A,
IZUMO1, CD53, CDC20B, CNGB3, FCAR, TLE6, ZNF568, GYPB, KCNC2, PKP1, SCARA5, SLC5A1, CD28, KAZALD1, RGS21, PLA2G2D, AADACL4, OR8D4, FGR, FKBP1C, POTEF, TTLL8, GLYATL1B, CASP5, SLC26A4,
LMNTD2, TYW2, MYH6, CD48, SMIM17, MPP4, TWIST1, CLDN9, OR5AS1, NQO1, UGT2B7, GALR3, LIMK2, MPL, SLC39A5, ITGB7, LRRC56, FAM167A, NUTM2A, FCMR, TNR, TRPM8, ABCA6, SPMIP10, SAMD11,
MGP, BMP3, KRCC1, NFKBIE, DMRTB1, MNX1, CLRN1, CCBE1, KIAA1755, OTP, NCKAP1L, SCCPDH, RGS4, RMND5A, ROPN1L, OOSP3, NPIPA8, H2BK1, SLC25A52, GPR37L1, ZNF25, ZNF492, RNF227, F5, NMUR1,
MAB21L3, ADAMTSL5, CFHR1, NKX6-2, GPR52, KLHL1, PTGDR2, RNF133, MARCHF3, NRN1, ZNF705D, MANSC4, C1orf74, MKLN1, RFLNB, CXorf65, HK3, VAX1, RPEL1, TTC24, ITGB3, SYCP2, ADGRA1, MYCT1, RRAD,
GBP3, EME2, IL9R, OR2A1, WNT7B, ZPLD1, UMODL1, FCGR1A, NPHS2, HTR4, TAF7L, DNPH1, NXF3, MSMB, AKAIN1, AHSG, MKRN3, FGF21, FAM187B, CKAP2L, LHX9, GALR2, POF1B, KCNK3, MS4A4A,
RNASE9, GGTA1, GARIN1A, CCDC38, ORM1, CHRM3, CATIP, DPEP2, EFHC1, PRSS38, RNASEH2B, USP7, GSTM1, SLC30A2, OXGR1, OR6C6, TDRD1, STMND1, NPY2R, AMPD3, DIO3, IRX1, NEURL3, NAPSA, KCNK4,
SH2D6, SRGN, MESP1, KCNE1, KRABD1, ST8SIA4, SLC37A2, SIX6, CALHM3, PSEN1, RPS15, SOAT2, ERFL, SP140L, ALAS2, OR1D2, EGFLAM, ATF7IP2
